ACTN4
Homo sapiens, Harmonizome dataset CM4AI KOLF21J CRISPRi Gene Perturbation Atlas

actinin, alpha 4. Alpha actinins belong to the spectrin gene superfamily which represents a diverse group of cytoskeletal proteins, including the alpha and beta spectrins and dystrophins. Alpha actinin is an actin-binding protein with multiple roles in different cell types. In nonmuscle cells, the cytoskeletal isoform is found along microfilament bundles and adherens-type junctions, where it is involved in binding actin to the membrane. In contrast, skeletal, cardiac, and smooth muscle isoforms are localized to the Z-disc and analogous dense bodies, where they help anchor the myofibrillar actin filaments. This gene encodes a nonmuscle, alpha actinin isoform which is concentrated in the cytoplasm, and thought to be involved in metastatic processes. Mutations in this gene have been associated with focal and segmental glomerulosclerosis. [provided by RefSeq, Jul 2008] (NCBI Entrez Gene Database, 81)

Set type: gene perturbation
Association: gene-gene perturbation associations by differential expression of gene A following perturbation of gene B
Measurement: gene expression by RNA-seq

Increased expression (266):
BTN1A1, FIMP1, MMP20, BCO2, DAW1, CHRM1, CLEC5A, TTLL2, GRAP2, KCNAB1, PDZRN4, BHLHE40, FCGR2A, IRF7, CIITA, LOC124900192, SLC6A4, DUSP9, SLC22A6, RTP1, ETV3L, FGF4, PGM5, PSD2, TUBB8,
DIRAS2, AKR1C2, WFDC13, ZNF181, BRINP2, SIGLEC5, CEP295NL, UGT1A6, SIRPB2, AFM, SKOR2, TMEM100, SLC30A4, CD34, CSTL1, KCNJ1, FAM81B, LFNG, NPIPA8, LRRC61, CRYGA, ASCL5, KCNE2, IL2RB, LOC105378220,
LGALS2, GPAT2, GNG13, C8orf74, POSTN, FAM161B, MS4A15, MROH2B, UBA7, OR6J1, SLC10A5, CYP4A22, AIPL1, ZBTB5, AVPR1B, HBG2, ADGRG6, RD3, CYP2C8, TSPAN8, CNOT10, HTR3E, KL, IL16, MCHR1,
SEPTIN14, STING1, CIMIP7, STRIT1, H4C12, ACP7, LHFPL7, LY6L, RTL5, CBLIF, PLAAT2, LBHD2, IL1RN, TACR2, MYH13, RAB44, P2RY6, GJA4, TMPRSS11D, PDE6A, SIGLECL1, TRMT61B, HPCAL4, IZUMO3, CELF3,
WDR38, PCDHB13, CLDN9, TFEC, IL5, SIM2, GOLGA7B, CXCL16, TMCO2, MSX1, TMEM235, AXDND1, CCR6, TNFRSF6B, TBC1D10C, ZCCHC12, P2RX2, P2RX3, CATIP, TP53AIP1, ERMN, FBXO40, MFSD6L, TCF21, TINAG,
FGG, CFAP47, AICDA, LRRC3, DNAJC22, ANKRD33, LPAR5, ANKS4B, SEC14L3, LRRC43, BPIFB1, BPIFB4, CAMK2A, IL21R, KCNF1, MAP3K19, C16orf78, NPHS2, POU6F2, MAB21L1, CTAGE4, ZDHHC11B, HSD17B13, APBB1IP, RGS18,
ALOXE3, IL19, STMND1, ABCA10, MSLN, HPGDS, THEM5, ARGFX, ARHGAP40, PCDHAC2, ATP6V0D2, CLCNKB, ABLIM3, SDSL, LMX1A, BCL2A1, TAS2R43, LY6G6C, GOLGA8N, ANXA8, C22orf31, XCR1, SMPD1, KCNA5, DMRTC1,
PRAP1, CPZ, CD8B, ZBED6, AQP1, SIGLEC15, DMRT1, POU3F2, NT5C1B, PIK3R6, REN, NMBR, REEP1, NKX6-2, POMT1, PSG3, CGA, SUV39H2, PRKAA1, NDRG4, AQP5, NALCN, DPPA3, TFRC, DCPH1,
YPEL4, CMTR1, UBOX5, GFPT1, EXOC3, ISM1, PIK3CA, SOX13, CCDC148, DEF8, PROSER1, ARMC9, MSN, MRPL22, ACOX2, FAM151A, LRP8, OPA1, UPF2, PCDHAC1, NCAPH2, SHROOM1, OPRL1, PSORS1C2, DAGLA,
C8orf82, XKR5, TLCD4, MMP14, XRRA1, UCMA, LRRN1, PNP, SRSF11, PPP6R3, ZNF141, PGM2, ELL2, ZNF623, TET2, BRPF3, ZNF813, FSIP1, CCDC150, ANKLE1, TRIM27, ST8SIA5, ZDHHC8, DCAF7, MZT1,
VPS18, KCNH2, STAM, PGBD5, CAMKK1, ACTR1A, NDEL1, FAM117A, UPF1, CNOT7, NFYA, ADRM1, CNN1, FXYD6, EXOC5, FOXI3

Decreased expression (140):
TTC28 KLHL8 SYDE1 SKAP1 RANBP17 FGD1 QSER1 F10 VWC2 LYG2 DCDC1 CBX4 AXIN1 ZNF688 NPTXR C1R SMU1 ACAD8 CLNK CBFA2T3 HLA-DPA1 FADS6 ZNF215 SERPINE3 IL17D
TNNI1 SERPINE1 NOS3 SLC34A2 TNC COL8A2 LKAAEAR1 GALNT15 TMEM86B ATOH8 KISS1R CORT MS4A4A CALR3 GLB1L2 TSLIG3C HTR1B ZNF221 SLC25A34 KCTD13 ADPRHL1 ESPNL SPACA9 GBX2 C20orf144
GABRR2 HRH3 AKAP6 PLCXD3 LOC124902694 FAM178B NR1I3 SEMA3G OR10AG1 NOX1 TCIRG1 PSKH2 ACTN4 QRSL1 PTPRD MTCL1 KIF13B ACE SZT2 WDR86 EXOC3L2 C5 TMEM237 HDDC2 POLR1E
CNTN5 AZU1 ATP7A GULP1 ZNF696 SH3D19 CCDC85A ZC2HC1C SHB PIGF ZGPAT CHN2 MEF2C SHLD2 MZT2A BCDIN3D GHRHR PXN MYO7A PRKCSH KLF10 ATP8A2 RBPJ ANKAR HSF1
ZBTB47 LMF2 USH2A HJV RIPK4 CNTN3 RAD21L1 MYCBPAP C1QTNF7 MEAK7 WFDC10B ALKBH2 TMEM14B GEMIN5 NOCT DNMT3A ATF7IP2 BBOF1 DPP8 EMID1 TMEM266 EYA2 MAP3K8 UBXN2A ANKRD37
H3C12 BCAS2 MCUB PKD2 RBM12 WASF2 CRYGS ABCD1 LPIN3 BCL2L11 BRF2 STOM SLC25A40 SYDE2 RESF1
